LJP006 SKBR3 24H-withaferin-a-10
Homo sapiens, Enrichr library LINCS L1000 Chem Pert

Set type: genes differentially expressed after treatment with a drug or compound
Resource: https://clue.io/

Up-regulated or higher (75):
- ACAT2 (acetyl-CoA acetyltransferase 2)
- ARMCX6 (armadillo repeat containing X-linked 6)
- ATF3 (activating transcription factor 3)
- BLVRA (biliverdin reductase A)
- CBR3 (carbonyl reductase 3)
- CD74 (CD74 molecule)
- CD9 (CD9 molecule)
- CHAC1 (ChaC glutathione specific gamma-glutamylcyclotransferase 1)
- CITED2 (Cbp/p300 interacting transactivator with ED-rich tail 2)
- CLIC3 (CLIC family member 3)
- COL4A2 (collagen type IV alpha 2 chain)
- CRISP3 (cysteine rich secretory protein 3)
- CSRP2 (cysteine and glycine rich protein 2)
- CTTN (cortactin)
- CXCL9 (C-X-C motif chemokine ligand 9)
- DDIT3 (DNA damage inducible transcript 3)
- DNAJB1 (DnaJ heat shock protein family (Hsp40) member B1)
- DUSP1 (dual specificity phosphatase 1)
- DUSP2 (dual specificity phosphatase 2)
- ECM1 (extracellular matrix protein 1)
- EGR1 (early growth response 1)
- FBP1 (fructose-bisphosphatase 1)
- FHL1 (four and a half LIM domains 1)
- FOLR1 (folate receptor alpha)
- FOS (Fos proto-oncogene, AP-1 transcription factor subunit)
- FOSB (FosB proto-oncogene, AP-1 transcription factor subunit)
- GADD45B (growth arrest and DNA damage inducible beta)
- GMPR (guanosine monophosphate reductase)
- GRB14 (growth factor receptor bound protein 14)
- H1-2 (H1.2 linker histone, cluster member)
- H2BC12 (H2B clustered histone 12)
- H2BC12L (H2B clustered histone 12 like)
- H2BC5 (H2B clustered histone 5)
- H2BC7 (H2B clustered histone 7)
- H2BC8 (H2B clustered histone 8)
- H2BC9 (H2B clustered histone 9)
- HES1 (hes family bHLH transcription factor 1)
- HLA-DPA1 (major histocompatibility complex, class II, DP alpha 1)
- HSPA1A (heat shock protein family A (Hsp70) member 1A)
- HSPA6 (heat shock protein family A (Hsp70) member 6)
- ID2 (inhibitor of DNA binding 2)
- ID3 (inhibitor of DNA binding 3)
- IER2 (immediate early response 2)
- IER3 (immediate early response 3)
- IER5 (immediate early response 5)
- IFI27 (interferon alpha inducible protein 27)
- IFIT1 (interferon induced protein with tetratricopeptide repeats 1)
- IFITM1 (interferon induced transmembrane protein 1)
- IGFBP5 (insulin like growth factor binding protein 5)
- IGFBP7 (insulin like growth factor binding protein 7)
- ISG15 (ISG15 ubiquitin like modifier)
- ISG20 (interferon stimulated exonuclease gene 20)
- JMJD6 (jumonji domain containing 6, arginine demethylase and lysine hydroxylase)
- JUN (Jun proto-oncogene, AP-1 transcription factor subunit)
- JUNB (JunB proto-oncogene, AP-1 transcription factor subunit)
- KLF2 (KLF transcription factor 2)
- NR4A1 (nuclear receptor subfamily 4 group A member 1)
- NR4A2 (nuclear receptor subfamily 4 group A member 2)
- ODC1 (ornithine decarboxylase 1)
- PHLDA2 (pleckstrin homology like domain family A member 2)
- POLR1D (RNA polymerase I and III subunit D)
- PPP1R15A (protein phosphatase 1 regulatory subunit 15A)
- PRDX2 (peroxiredoxin 2)
- RGS2 (regulator of G protein signaling 2)
- RHOB (ras homolog family member B)
- RNF113A (ring finger protein 113A)
- RPL31 (ribosomal protein L31)
- SCGB1D2 (secretoglobin family 1D member 2)
- SCGB2A1 (secretoglobin family 2A member 1)
- STC1 (stanniocalcin 1)
- TIPARP (TCDD inducible poly(ADP-ribose) polymerase)
- TRBC1 (T cell receptor beta constant 1)
- UCP2 (uncoupling protein 2)
- ZFP36 (ZFP36 zinc finger CCCH-type)
- ZIC1 (Zic family zinc finger 1)

Down-regulated or lower (116):
- ABCD3 (ATP binding cassette subfamily D member 3)
- ACAP2 (ArfGAP with coiled-coil, ankyrin repeat and PH domains 2)
- ADAM10 (ADAM metallopeptidase domain 10)
- ADAM9 (ADAM metallopeptidase domain 9)
- ADO (2-aminoethanethiol dioxygenase)
- AGL (amylo-alpha-1,6-glucosidase and 4-alpha-glucanotransferase)
- AGPAT5 (1-acylglycerol-3-phosphate O-acyltransferase 5)
- ALCAM (activated leukocyte cell adhesion molecule)
- ALDH1A1 (aldehyde dehydrogenase 1 family member A1)
- ARFGEF2 (ARF guanine nucleotide exchange factor 2)
- ARHGAP29 (Rho GTPase activating protein 29)
- ARPP19 (cAMP regulated phosphoprotein 19)
- ATMIN (ATM interactor)
- ATP10D (ATPase phospholipid transporting 10D (putative))
- ATP13A3 (ATPase 13A3)
- CALM1 (calmodulin 1)
- CALU (calumenin)
- CAPZA2 (capping actin protein of muscle Z-line subunit alpha 2)
- CD36 (CD36 molecule (CD36 blood group))
- CD46 (CD46 molecule)
- CDC50A (cell division cycle 50 P4-ATPase accessory subunit A)
- CEACAM6 (CEA cell adhesion molecule 6)
- CHSY1 (chondroitin sulfate synthase 1)
- CLCN3 (Cl-/H+ antiporter 3)
- CLEC5A (C-type lectin domain containing 5A)
- CLIC4 (CLIC family member 4)
- CLTC (clathrin heavy chain)
- CPNE3 (copine 3)
- CRK (CRK proto-oncogene, adaptor protein)
- CSE1L (chromosome segregation 1 like)
- CXCL12 (C-X-C motif chemokine ligand 12)
- CXCL5 (C-X-C motif chemokine ligand 5)
- DEGS1 (delta 4-desaturase, sphingolipid 1)
- DHX9 (DExH-box helicase 9)
- DPYSL2 (dihydropyrimidinase like 2)
- DSE (dermatan sulfate epimerase)
- EIF5 (eukaryotic translation initiation factor 5)
- FAR2 (fatty acyl-CoA reductase 2)
- FBXO28 (F-box protein 28)
- FLRT2 (fibronectin leucine rich transmembrane protein 2)
- HACD3 (3-hydroxyacyl-CoA dehydratase 3)
- HEATR1 (HEAT repeat containing 1)
- HS2ST1 (heparan sulfate 2-O-sulfotransferase 1)
- IARS2 (isoleucyl-tRNA synthetase 2, mitochondrial)
- ICMT (isoprenylcysteine carboxyl methyltransferase)
- IL6ST (interleukin 6 cytokine family signal transducer)
- INHBA (inhibin subunit beta A)
- ITGAV (integrin subunit alpha V)
- KIF5B (kinesin family member 5B)
- LBR (lamin B receptor)
- LPGAT1 (lysophosphatidylglycerol acyltransferase 1)
- LPL (lipoprotein lipase)
- LYPLA1 (lysophospholipase 1)
- LYST (lysosomal trafficking regulator)
- MAPK6 (mitogen-activated protein kinase 6)
- MEGF9 (multiple EGF like domains 9)
- NAMPT (nicotinamide phosphoribosyltransferase)
- NBN (nibrin)
- NEK7 (NIMA related kinase 7)
- NRCAM (neuronal cell adhesion molecule)
- NRIP1 (nuclear receptor interacting protein 1)
- OPN3 (opsin 3)
- PALLD (palladin, cytoskeletal associated protein)
- PANK3 (pantothenate kinase 3)
- PAPOLA (poly(A) polymerase alpha)
- PDS5A (PDS5 cohesin associated factor A)
- PEG10 (paternally expressed 10)
- PHTF2 (putative homeodomain transcription factor 2)
- PRKAR1A (protein kinase cAMP-dependent type I regulatory subunit alpha)
- PRKAR2B (protein kinase cAMP-dependent type II regulatory subunit beta)
- PRKDC (protein kinase, DNA-activated, catalytic subunit)
- PRNP (prion protein (Kanno blood group))
- PTPN11 (protein tyrosine phosphatase non-receptor type 11)
- PUM2 (pumilio RNA binding family member 2)
- QPCT (glutaminyl-peptide cyclotransferase)
- RAB11FIP1 (RAB11 family interacting protein 1)
- RAB2A (RAB2A, member RAS oncogene family)
- RAD21 (RAD21 cohesin complex component)
- RANBP2 (RAN binding protein 2)
- RB1 (RB transcriptional corepressor 1)
- REV3L (REV3 like, DNA directed polymerase zeta catalytic subunit)
- SACM1L (SAC1 like phosphatidylinositide phosphatase)
- SATB1 (SATB homeobox 1)
- SCARB2 (scavenger receptor class B member 2)
- SEC23A (SEC23 homolog A, COPII component)
- SEPTIN2 (septin 2)
- SERBP1 (SERPINE1 mRNA binding protein 1)
- SERPINB2 (serpin family B member 2)
- SERPINE1 (serpin family E member 1)
- SLC30A1 (solute carrier family 30 member 1)
- SLC5A3 (solute carrier family 5 member 3)
- SMC4 (structural maintenance of chromosomes 4)
- SOCS5 (suppressor of cytokine signaling 5)
- SPP1 (secreted phosphoprotein 1)
- SRSF1 (serine and arginine rich splicing factor 1)
- SYNCRIP (synaptotagmin binding cytoplasmic RNA interacting protein)
- TBL1XR1 (TBL1X/Y related 1)
- TCF12 (transcription factor 12)
- TCF4 (transcription factor 4)
- TCN1 (transcobalamin 1)
- TGFBR2 (transforming growth factor beta receptor 2)
- TIA1 (TIA1 cytotoxic granule associated RNA binding protein)
- TM4SF1 (transmembrane 4 L six family member 1)
- TM9SF3 (transmembrane 9 superfamily member 3)
- TMED5 (transmembrane p24 trafficking protein 5)
- TMX1 (thioredoxin related transmembrane protein 1)
- TRAM1 (translocation associated membrane protein 1)
- TXNRD1 (thioredoxin reductase 1)
- UBE3C (ubiquitin protein ligase E3C)
- UBXN4 (UBX domain protein 4)
- USP1 (ubiquitin specific peptidase 1)
- VCAN (versican)
- VPS13C (vacuolar protein sorting 13 homolog C)
- XPO1 (exportin 1)
- XYLT1 (xylosyltransferase 1)
- ZMAT3 (zinc finger matrin-type 3)
